Organism: Homo sapiens
Source: Harmonizome dataset NIBR DRUG-seq U2OS MoA Box Gene Expression Profiles
Set type: drug perturbation
Association: gene-drug perturbation associations by differential expression of gene following drug perturbation
Measurement: gene expression by RNA-seq

Increased expression (55):
THOC6, MT1E, EIF4EBP1, CSNK2B, DDIT4, DTYMK, TUBB, SSR4, SLC3A2, MT2A, TMEM147, PEF1, RPL13A, PYCR1, COX8A, UBC, RHOG, SNRPB, HMGA1, M6PR, PRR11, TIMM44, MAGED1, YIF1A, TMEM258,
FAU, RPL37A, S100A2, CDC20, TRIB3, UBA52, RPS18, PHC2, IFITM3, SLC1A5, ARHGEF39, ZNRD2, S100A11, MT1X, NDUFA11, RPL7A, RPL18A, NME1, CLTA, ATP6V0B, HHATL, PFN1, COX6B1, S100A6, RPL28,
MFSD2B, SCO2, SEC61A1, TIMP1, NUPR1

Decreased expression (8):
- HSPA1A (heat shock protein family A (Hsp70) member 1A)
- DHRS2 (dehydrogenase/reductase 2)
- SRSF9 (serine and arginine rich splicing factor 9)
- PKM (pyruvate kinase M1/2)
- NFKBIA (NFKB inhibitor alpha)
- DNMT1 (DNA methyltransferase 1)
- POTEF (POTE ankyrin domain family member F)
- CLU (clusterin)

Set: AE-06-JY57_10uM
Dose=10uM, Argyrin B, Inhibitor of mitochondrial translation targeting GFM1 (Novartis, 9940787)
Link: https://pubchem.ncbi.nlm.nih.gov/compound/9940787
